Set: CPC007 A375 6H-BRD-K11671649-10.0
Species: Homo sapiens
Database: Enrichr library LINCS L1000 Chem Pert
Set type: genes differentially expressed after treatment with a drug or compound
Resource: https://clue.io/

Up-regulated or higher (95):
CPNE6, SSTR3, ITFG1, ETV6, ZNF839, PLS3, CXXC1, CFH, SOD2, ZRSR2, ZPBP, NUP85, SLC35E2A, PLTP, TPD52L2, RASGRF1, PLXDC1, CDKL3, NOSIP, RASA1, CAPNS1, SPN, ZSCAN16, SERPINB3, SLC29A1,
POLR1HASP, ERC2, CASKIN2, CD58, ADCYAP1, GNAT1, SLC38A7, POLR3F, ZNHIT1, ATP2B1, DPM2, GUCY1B2, CYP2A6, SPPL2B, GYG2, CREBBP, ZP2, ZNF821, SRPK3, PLSCR4, SRGN, DHRS2, SIKE1, PPIG, TMEM267,
KDSR, CAND1, RFPL2, PUM2, PLXNA1, GREM1, PRB1, CAPRIN1, ZZEF1, SLC38A6, DERA, DPY19L2P2, ZYX, POP5, ZSCAN12, SLC22A5, PLOD2, NFIB, PODXL, RPL31, ZNHIT2, ECD, SRC, ERBIN, SLC22A1,
VCAN, GNA15, SLC3A2, SQLE, PLP1, ZBTB35, AP1M2, SUV39H1, RNMT, CTNND2, GADD45B, GUCY1B1, SLC30A10, CACNA1C, CTBP2, PLVAP, ZNRF4, TIMELESS, DPY19L1, SNAPC3

Down-regulated or lower (103):
- ITSN1 (intersectin 1)
- CRYGB (crystallin gamma B)
- HAVCR1 (hepatitis A virus cellular receptor 1)
- ITGB1BP1 (integrin subunit beta 1 binding protein 1)
- CCL5 (C-C motif chemokine ligand 5)
- MARS1 (methionyl-tRNA synthetase 1)
- APEH (acylaminoacyl-peptide hydrolase)
- EI24 (EI24 autophagy associated transmembrane protein)
- PRR14 (proline rich 14)
- RELB (RELB proto-oncogene, NF-kB subunit)
- TJAP1 (tight junction associated protein 1)
- MRM1 (mitochondrial rRNA methyltransferase 1)
- OR10J1 (olfactory receptor family 10 subfamily J member 1)
- ZNF148 (zinc finger protein 148)
- KLHL9 (kelch like family member 9)
- DECR2 (2,4-dienoyl-CoA reductase 2)
- COL6A1 (collagen type VI alpha 1 chain)
- TXNRD1 (thioredoxin reductase 1)
- MCTP1 (multiple C2 and transmembrane domain containing 1)
- ACO2 (aconitase 2)
- CALM1 (calmodulin 1)
- LGALS8 (galectin 8)
- ITGA8 (integrin subunit alpha 8)
- AKTIP (AKT interacting protein)
- HMBS (hydroxymethylbilane synthase)
- SULT1E1 (sulfotransferase family 1E member 1)
- PSME4 (proteasome activator subunit 4)
- GBE1 (1,4-alpha-glucan branching enzyme 1)
- GORASP2 (golgi reassembly stacking protein 2)
- PPP1R14B (protein phosphatase 1 regulatory inhibitor subunit 14B)
- COPS7B (COP9 signalosome subunit 7B)
- ING1 (inhibitor of growth family member 1)
- SEC23A (SEC23 homolog A, COPII component)
- PRR5 (proline rich 5)
- GINS2 (GINS complex subunit 2)
- DTNA (dystrobrevin alpha)
- YME1L1 (YME1 like 1 ATPase)
- KTN1 (kinectin 1)
- CA3 (carbonic anhydrase 3)
- MLEC (malectin)
- SASH3 (SAM and SH3 domain containing 3)
- BLK (BLK proto-oncogene, Src family tyrosine kinase)
- ATP1B1 (ATPase Na+/K+ transporting subunit beta 1)
- CCL18 (C-C motif chemokine ligand 18)
- ZXDB (zinc finger X-linked duplicated B)
- HSD17B11 (hydroxysteroid 17-beta dehydrogenase 11)
- BCL6 (BCL6 transcription repressor)
- PATJ (PATJ crumbs cell polarity complex component)
- AOX1 (aldehyde oxidase 1)
- COX7B (cytochrome c oxidase subunit 7B)
- ART1 (ADP-ribosyltransferase 1)
- IL6ST (interleukin 6 cytokine family signal transducer)
- CACNA1I (calcium voltage-gated channel subunit alpha1 I)
- NRP1 (neuropilin 1)
- ZXDC (ZXD family zinc finger C)
- CHAC1 (ChaC glutathione specific gamma-glutamylcyclotransferase 1)
- MTCL1 (microtubule crosslinking factor 1)
- AKAP13 (A-kinase anchoring protein 13)
- KARS1 (lysyl-tRNA synthetase 1)
- SEC63 (SEC63 protein translocation regulator)
- ALMS1 (ALMS1 centrosome and basal body associated protein)
- DHDDS (dehydrodolichyl diphosphate synthase subunit)
- AHCYL2 (adenosylhomocysteinase like 2)
- CHKB (choline kinase beta)
- IFI44L (interferon induced protein 44 like)
- LONP2 (lon peptidase 2, peroxisomal)
- GRIN1 (glutamate ionotropic receptor NMDA type subunit 1)
- MAPRE3 (microtubule associated protein RP/EB family member 3)
- PROM1 (prominin 1)
- KCNJ5 (potassium inwardly rectifying channel subfamily J member 5)
- CTNNA3 (catenin alpha 3)
- MISP (mitotic spindle positioning)
- KAZALD1 (Kazal type serine peptidase inhibitor domain 1)
- KAZN (kazrin, periplakin interacting protein)
- INF2 (inverted formin 2)
- FGA (fibrinogen alpha chain)
- NR4A3 (nuclear receptor subfamily 4 group A member 3)
- ULK2 (unc-51 like autophagy activating kinase 2)
- APOOL (apolipoprotein O like)
- TG (thyroglobulin)
- COX7A2 (cytochrome c oxidase subunit 7A2)
- CDC14B (cell division cycle 14B)
- NSUN6 (NOP2/Sun RNA methyltransferase 6)
- CLEC4A (C-type lectin domain family 4 member A)
- CRYGC (crystallin gamma C)
- TMEM132A (transmembrane protein 132A)
- JAG2 (jagged canonical Notch ligand 2)
- SNHG20 (small nucleolar RNA host gene 20)
- TAFAZZIN (tafazzin, phospholipid-lysophospholipid transacylase)
- KRT31 (keratin 31)
- NRG1 (neuregulin 1)
- ATP9A (ATPase phospholipid transporting 9A)
- FNDC3A (fibronectin type III domain containing 3A)
- MPP3 (MAGUK p55 scaffold protein 3)
- UQCRFS1 (ubiquinol-cytochrome c reductase, Rieske iron-sulfur polypeptide 1)
- BRD3OS (BRD3 opposite strand)
- CENPN (centromere protein N)
- PGGT1B (protein geranylgeranyltransferase type I subunit beta)
- EXOSC4 (exosome component 4)
- MMP11 (matrix metallopeptidase 11)
- EHMT1 (euchromatic histone lysine methyltransferase 1)
- CYP2E1 (cytochrome P450 family 2 subfamily E member 1)
- IGF2R (insulin like growth factor 2 receptor)
